Screen: Increased/decreased drug resistance in A-549, JQ1 1 µM (part 4 of 4)
Species: Homo sapiens
Database: BioGRID ORCS
Description: Authors screened for genes whose loss conferred resistance (positive beta score) or sensitivity (negative beta score) to JQ1
Cells: A-549 (Non-Small Cell Lung Adenocarcinoma Cell Line)
Setup: Drug Exposure, 14 Days, JQ1 1 µM
Phenotype: response to chemicals
Library: GECKO v2 (CRISPRn, knockout, Cas9)
Format: Pool, positive and negative selection
Genes scored: 14543
Analysis: MAGeCK-MLE
Hit criterion: Score.2 (FDR) < 0.05
Study: Gobbi G (2019), PMID 31406246

Hits, continued:
ZC3H13, WDR1, IQSEC1, SCIMP, KRTCAP3, GJB1, NOM1, GTF2F2, ASTN2, PPP1R10, RBM34, LYLDT1, SEC61G, MIR4774, CHD1, DDR1, REEP1, FAM78A, MAGED4B, MIR1294, GNG8, MIR548AG1, GARIN4, MFSD6, KRTAP9-8,
KLHDC10, ARHGEF7, TCERG1L, PSPC1, GCGR, SPATA31D1, NPHS1, OR51A7, DDX21, CIBAR1, SIGLEC9, LRP12, ZFAND4, PPP1R3D, UROC1, KCNA3, RUNDC3A, LRPPRC, FUT4, NUP155, GPR161, APLP1, RPL17, MIR548W, CAPN13,
HTATIP2, MIR4741, KRTAP4-1, CCM2, C3orf18, HTATSF1, FXR1, CFAP299, MIR199A2, CDK20, SPOCK3, IFI30, SF3B2, CRISP1, TPD52L2, XPO1, AGPAT4, DET1, MIPOL1, MMP1, CABCOCO1, TCFL5, MTCH2, MIR4474, SSX1,
BBX, PKHD1, CCL8, HSPBP1, FOCAD, ZNF132, VPS25, MIR4451, LY6S-AS1, PUF60, DUSP4, OLFM3, PLEKHA5, TGDS, PTH1R, NHLRC2, MEF2B, CSNK2A1, PDZK1IP1, ZNF789, KRT85, KRTAP1-3, FASTK, NAPA, MIR6867,
TAF2, EIF4B, ERBIN, CWF19L2, PPP2R5B, PRKAA2, TYW5, TRAM1L1, C10orf71, PLXDC2, WT1, POLB, NPEPL1, TEAD4, PAK6-AS1, NEK1, FOSB, RPS6KA3, CCHCR1, ELMO3, ADAMTS16, PKD2L1, LAIR1, CUX2, GTF2H2,
TATDN3, CCDC88C, ARHGAP19, MIR601, WDR75, MIR8083, MIR6134, MOB1B, ALG10B, UBP1, DEPDC4, NAGK, KCNH4, NUP98, SEPHS1, B4GALT2, PSMD13, PCDHGA3, PRDM9, FGD6, LGI1, ZFYVE28, TPRG1, GPANK1, HAVCR2,
ANKRD62, HAX1, AKNAD1, NFAM1, BTLA, NUDT12, COA8, LINC01750, PRLH, CDK19, MIR4292, ZBTB18, CES1, MAP3K7, MIR1257, RRAD, ACVR1B, HDAC8, USP17L11, NENF, OR4C13, BOLA2, MOB4, MIR597, MIR6500,
SLC4A11, LCT, PTPRG, DUT, PRPF39, MIR448, CNKSR2, ROPN1, CCT6B, CDC42EP1, MIR3143, ELP5, TJP2, INS-IGF2, ANO10, PRR25, RAB39A, OR6C74, PSAT1, KRTAP19-1, 285464, GDPD1, PRMT2, GEMIN4, GEN1,
MAGI1, EREG, AGO4, ADSL, RNF130, PEAK3, SPRR2D, SLC52A2, ARL17A, ARMCX5, HLA-DPB1, VPS51, ESRRG, PLEKHF1, PITRM1, GLT8D2, STK25, MOV10L1, SEMA3A, KLF4, MIR1302-10, TSC2, OR6V1, QRFP, NAT9,
NPDC1, FRMPD2, LRP4, OR10G3, SLC18A2, BACH1, IAH1, TMED8, CSF3R, AJM1, RNF20, SLC67A1-AS, SYPL1, QRICH1, CKS2, GPR158, PA2G4, CST7, MIR6516, UBE2B, H1-8, CCL28, RAB3D, MYH3, AMD1,
KRTAP19-2, PGAP2, DIPK1A, PDGFRB, RPA3, MIR7702, LEPROTL1, CRAMP1, TMOD2, REXO1L1P, MAP3K13, GFRA1, TMEM52B, MIR330, ZNF142, EMX2, XPC, DNAJC14, NPAS2, SMC3, PVR, GSTA2, B4GALNT1, COX7A2L, FANCE,
AOC3, SAR1A, ADAM2, GZMH, MIR499B, MIR6837, CFAP92, ARHGEF33, NRXN2, SMC6, CD74, PSMC3IP, MIR518F, GUCD1, SEC13, DDX41, ASAP2, MBD3L5, OR5AP2, ARHGAP45, MIR5186, AP5S1, KPNA5, PKHD1L1, AQP5,
OR5D18, ACE2, GRID2, CCDC175, CNOT3, HACD4, ZNF667, CYTIP, MIR4728, MIR4276, RIC8A, SMPD1, FANCM, FDX2, SPICE1, EMILIN2, MIR4674, MAP1B, CDKL3, OR52I1, ZNF230, MAGEH1, GSTO1, EGLN1, MIR5692C2,
ARAP1, SV2B, JUND, MANSC1, CEP72, MIR937, CHMP3, CAPZA1, GTF3C6, PSMD12, PIGP, INPP5J, PRKCA, RAB27A, SLFN12L, CUBN, ORC5, MIR7704, GIP, PPT2, LIN7B, ARHGAP40, CCSAP, SMG9, GAL3ST4,
ENTR1, MIR3960, PQBP1, CYCS, EBAG9, MIR3680-1, MIR4257, ATP5MK, MIXL1, EXOC3L2, MVP, DSG4, RBKS, TOMM5, MAPK13, QDPR, USP22, PPP5D1P, MIR182, PCP4L1, ASCC2, RER1, ERCC2, RNF5, MS4A2,
HEATR3, RPP25L, HERPUD2, IHH, LIPT2, MIR6758, OR2T5, GXYLT2, TMEM106A, HS3ST3B1, MIR1283-2, CHUK, SPOCK2, PHF3, GNMT, PLA2G10, 100616458, PKM, VCF2, CNTNAP1, MIR3651, COX7A2, PARP14, FUZ, UBAC2,
C5orf63, MIR1258, PGBD3, FRRS1L, YY2, FAM222A, AKR7A3, RASL10A, ZNF454, RALGPS2, TSSK3, ZC3H12A, PLAC4, BEX5, FBXO40, TLR8, ASNS, OR4A5, KLK2, SEC23A, CHERP, KIF5A, GPT, MIR4785, CLU,
PGM3, SWT1, OR4K1, MARS1, ZNF227, UBE2L3, FMO3, AMDHD1, NUTM1, EMC6, TMEM225B, PRAMEF22, PUM2, ZNF585B, MYOM3, CDC5L, CD7, AIFM3, ZSWIM7, UBE2D4, GOLGA8A, TRIM23, CCDC90B, TIGD6, KDM4C,
OR5H15, SCAF8, ARHGAP31, VHL, TTC33, SIGLEC12, SPRTN, DHRS4L2, MIR555, OR2T1, FGF13, TMC6, IFIT1B, MIR19A, FAN1, LTBP3, CAMK2G, TRIO, HARS2, CYP4F3, CLSTN1, ALDH1A1, NANOG, VWA3A, PROCA1,
TPR, MXD3, NUDT17, FCAR, LILRA2, PIGQ, HMX2, PITX1-AS1, ATG7, LLPH, SYDE2, OR5M3, C6, BRCA2, CCL11, RNASE10, OGT, UBXN1, MIR6132, TMEM98, WDR89, HEPHL1, TRIM6, SLC43A2, ITCH,
JAK3, CYP4A11, OPN5, KLHL12, E2F4, KPNA7, POLI, SELENOT, DAAM2, NPFFR2, RBBP9, CBLL1, PSMA5, ATP5PB, ABLIM3, NUDT15, OR6C76, RAB3IL1, HOXC9, FOXD4L4, TLNRD1, IFT57, LILRA1, JAZF1, FBXL8,
PARP15, ZNF687, MACROH2A2, ZFP41, KCNJ14, MTRFR, RP2, PAH, NAGPA, TAS2R13, HAS1, NR4A2, MIR5190, MIR1202, MIR3144, CENPX, CALR, OR4K5, CDA, PCNX2, MIR4313, CRYL1, OTUD6B, TAS2R60, 100616156,
PHLDB1, KCNMA1, FAAP20, TMEM123, ZNF618, SLC25A15, CLEC11A, PCDHA12, EML1, SIGLEC15, MGST3, CTXN3, PLLP, SLC22A14, TMEM238, GSS, FKBP1A, GAREM1, EMC8, SIRPG, MIR511, ABHD11, HIGD1A, PSMD1, PDE3B,
MIR3179-3, OR1L1, KIAA1614, S100PBP, MRPL55, MAST2, ONECUT1, CPTP, PROX1, DUSP2, ANKRD34A, MYBPC2, C16orf96, TNFRSF10A, ITGAD, PFDN5, CCND2, MS4A14, TP53I13, NBL1, SDC1, SLC2A10, MITD1, KCNK4, PCDHGC3,
HP1BP3, MIR4281, TRIM48, MIR4721, PTPRT, AJUBA, IDUA, TMEM158, SRD5A2, ITPR3, SREK1, ZNF639, SCUBE2, C1QTNF6, CERKL, VPS26C, TFB1M, OR1M1, DRC10, STARD10, MIR133A1, SCAND3, DNAI3, LGALS14, MTSS2,
SPRED3, PPP2R3C, AKT3, MIR5702, ACTBL2, MIR6771, NDUFAF6, PTX3, LINC03034, NSUN3, EFCAB14, LRRIQ4, ARHGAP33, VASN, SCO1, PBXIP1, NDST2, MAPK11, DMBX1, PEX12, AGTRAP, MIR4479, TMEM164, DESI2, TMEM138,
PDPK1, INPP5E, ACTR3, PDS5A, APOL6, FOXL3-OT1, MIR1273C, MICALL2, FGF6, MIR4747, C16orf90, CD274, MIR1285-1, IPO5, MIR642B, ARMC7, LRIG2, CD40, LINC02872, GPATCH3, AGO3, MIR6812, TK1, GDAP1L1, NT5C1A,
TLE3, GOLGA6L10, KLF13, PEX3, LIPI, FBLN7, PGK1, RNFT2, SFRP1, MIR320D2, CORO1B, S1PR4, FOXD4L3, ABHD2, TLCD4, GPR4, STK35, SPDYE1, TAFA3, C8orf58, MALT1, PTBP2, KCTD13, CELSR3, SLC40A1,
RNASE12, ITGA6, PRKD2, BABAM1, PLSCR3, LAMB3, DPP8, GARIN5A, MIR1972-1, SOD2, HNF1A, OTOG, MPIG6B, MIR4280, PRSS8, MCPH1, CNTN5, TMEM132E, SLC2A4, CDK5RAP1, MIR7706, MGAT4A, ARPC2, MIR6798, MIR1471,
B9D1, PCDHB10, RHOQ, CCDC150, CARD10, MIR548H1, PTPRN2, BECN1, IL12B, MIR6719, KRABD2, TIA1, TYROBP, CD58, ASRGL1, TAS2R38, GPR6, ARHGAP35, SEC22A, MIR518A2, ACSM2A, RXRB, NKIRAS2, GON7, VCY,
PALS2, MIR6506, MMAB, PGAP3, MAGEB4, SV2C, UBR1, CDC25A, CCNY, SDK2, HACD1, PLXNC1, SPARCL1, TGFBI, HOXA10, PRDM6, RUFY2, BAG1, APOBEC1, CXCL3, C16orf86, MAML3, HOXD8, MIR645, NRG3,
MIR5588, COX16, GOLM2, FN3K, BORCS8, ACTN4, TBC1D3, ODAD4, STRN4, MIR4539, ECEL1, SPINK2, CCAR1, PEDS1, UHRF1, ARPC1A, LPO, SOCS2, CHURC1, MIR1827, MYDGF, TUBGCP3, RNASE6, GPRASP1, S1PR3,
IFIT2, KCNG3, RMND5A, GBP4, ZNF219, GGT5, CCT5, METAP1D, ZKSCAN2, TAT, SMC1A, THAP4, CYP4B1, AHSA1, SEMA5B, C6orf47, SLC44A2, CT83, CYP19A1, OLFM2, PPDPF, CDC14A, GBP3, GAL, EYS,
IFNA4, KDM8, PLEK2, MEX3D, COMMD10, ZBTB22, MCM6, MIR4666B, PLXNA1, ZNF488, CLCN6, KIAA0408, DCK, HSFX1, OR52N4, RPS11, DAPK1, GRIA3, RPL34, DBNDD1, ATL2, MMP11, NLRC4, RIMKLA, ESPL1,
ZNF835, GDF10, BBS5, C1QTNF8, MIR548Y, EYA4, ZKSCAN4, ZNF3, OR4C12, SMIM24, EIF4E3, SDR16C5, HSDL1, H2AZ1, ZNF385A, MIR23B, MIR8063, VGLL4, TAF8, MROH9, KLF14, OXTR, MIR3912, CDKL5, NSFL1C,
MAP4K4, LURAP1L, POU5F1, RPL7A, SIM2, PTPA, ITIH1, RSPH10B, UGT2B17, OTULINL, NAA15, CTDNEP1, MIR4443, MIR1276, ABCC10, CFAP43, LIPG, MIR4456, UNC80, SLC37A1, RBM4, FOXJ2, INAFM1, PLEKHA2, MORC4,
MIR647, CYP27C1, NQO2, LGALS3, MIR595, GPKOW, HYI, HOXA7, SAP30L, MIR6883, SYT12, MIR4266, RELB, RIOX1, WDR48, GAPT, C20orf144, TRIP13, SPG7, LGALS7, DEFB125, SCAMP4, ME1, SYVN1, MIR3179-1,
MOG, RHOBTB1, USP7, ZNF549, SLC6A13, PRCC, CLTA, 100616177, MANSC4, MIR6133, KREMEN2, MLXIP, RHBDL2, ATP6AP2, GRAPL, UPRT, CEP170, MIR132, NICN1, USO1, ABT1, PCDHB9, ELF4, RNF13, TNK2,
PSIP1, SWAP70, MDP1, MIR6129, LRRC73, MIR6784, LPGAT1, PLEKHG6, OGG1, NCKAP1, GDPD3, TRPC6, ICA1, IQCC, ENTPD2, ABCC6, GPM6B, XK, AGER, PID1, GRK2, 100616353, CDO1, EXOC2, TTLL10,
DR1, GMEB2, PTDSS1, LZIC, GSTA1, TBC1D1, MIR5698, RTN2, ZMPSTE24, MIR4471, NOL10, C1QTNF4, MACC1, ZNF691, MIR371A, PCDHGB3, RAB39B, DCBLD1, H4C8, TNS4, DCTN6, RMP64, GCNT4, DCAF15, ALKBH5,
C1orf116, MATN2, MIR141, NCAPD3, YPEL3, RETNLB, RIMBP3B, MIR6736, TMEM215, RBM18, BROX, PCDHGA10, SLC35B2, C1orf162, ZC3H3, YAF2, COCH, MIR7848, LCE2C, MIR8076, FAM120B, WDR62, ZNF362, PTPRJ, MIR8088,
ZNHIT6, DRC2, 100500833, ITGB6, PLEKHG7, BMPR1B, PWP2, MAGEL2, ZSCAN10, FCHO2, SLC35A2, TMEM117, MIR6806, NOXRED1, TMEM128, PARD6B, ERH, SRSF6, PRMT7, NDUFS8, NKX6-2, KRT6A, SLFN11, PTP4A1, SEC11A,
CSPP1, CYP4F8, ELOA3P, HOXC12, IGF1R, PBX4, RNF14, MIR6746, TMEM39A, TMEM109, OR2W1, MIR632, ZSCAN22, MIR4748, ZNF408, SERPINA12, MIR6893, KIF13B, KRTAP3-3, RBM45, TSR2, IFNW1, TNFRSF1A, LRRC57, FLJ44313,
PGA3, CLDN5, CTNNAL1, SBF2, MRS2, MIR6773, LSM5, TMEM258, INSM1, MRPL38, ZNF843, JADE2, LINC01387, DLST, NUTM2A, CIMAP1B, HSPA6, MIR3655, CDC42EP5, CSRP3, COP1, MIR545, SLC17A8, MIR155, ADCYAP1R1,
RTP4, PTRH2, RTL3, MIR7153, ARHGEF25, ARHGAP15, NDRG4, DCAKD, DHRS2, COL6A6, SENP5, CREB5, FAM177B, MIR1205, ZNF248, ZNF367, CRTAC1, OR1F1, FBXW10, FJX1, DMGDH, POLR1B, MTNR1A, LRRC72, ASTN1,
AHNAK, CCDC188, BCL6, KRTAP12-2, CALCOCO1, SEPTIN2, HEATR1, S100A11, KCNC2, CYTL1, PDZK1, ZNF566, MFSD1, ISCA2, SECISBP2L, FRS2, KCTD2, PLA2G1B, ALG1, RGS4, OR5P3, TDG, PRODH2, CBLB, AMOTL1,
GTPBP6_X, AKAP1, MIR1973, METTL25B, OR2B2, CCDC116, MIR1255A, MIR3166, DRD1, ACTR3C, SOWAHB, POTEG, ZNF276, NEUROD1, WDR38, MEGF11, CELF3, OR1I1, RFC5, HNRNPCL2, SERINC3, KRTAP5-2, MYF5, C22orf42, SCAI,
ATF4, CGB3, RNF151, MIR3911, RAB22A, WBP1, NLRP1, PIK3R2, C1QTNF2, PAFAH1B3, SLC24A5, NPHP3, FXYD5, LGALS4, AMY1C, HOXD11, DLX3, SS18, MIR3689A, WDR72, PCDHB3, PLEK, E2F8, PRSS45P, MIR4287,
MYH15, RAC3, GFOD2, NLN, ZYG11A, MIR885, NKG7, P3H3, GNB1L, ZNF670, STAM, FMN2, CENPC, TAF10, PRMT5, LMX1B, C22orf39, DAW1, SLC6A6, LRRC46, PIMREG, NCR1, MIR548G, ZNF12, LIMS1,
NIBAN2, TRIM10, CDRT15L2, MIR3937, NAA60, SIPA1, RNASE7, OR52M1, SERPIND1, HSPA12A, ZBTB12, CACNA1A, LCN6, MIR5586, MIR215, MIR211, RUNX1, B4GALT7, SLC12A3, TULP3, KCNIP2, MIR6820, MIR6895, NFIC, MIR4444-1,
UCHL3, FILIP1, EPN3, SIK2, CCKBR, CHP2, TUBB8, OGDHL, DPH5, TRIM47, RGPD1, SYCP1, CDH18, RAB8A, PHF5A, VKORC1, SMPX, PIK3IP1, GML, SOX15, GEMIN6, KIF9, CRYGB, SFPQ, SDS,
MYCBPAP, KRTAP21-1, RNF150, CYP4F11, DNAH10, PODNL1, CNOT6L, ZNF428, DCDC2B, SPAG9, OR5T1, MYH10, CTSG, EFCAB7, MIR95, REC8, ATOSA, TMEM222, OR2L5, OCEL1, LDB1, CD81, ZNF581, EI24, CDC27,
OR1B1, NUFIP1, C8orf44-SGK3, MIR6880, MIR5091, ATG101, BORCS6, RASA3, STX10, ZCCHC13, CWC27, DIRC1, NTN5, FREM1, FCN2, GFUS, NANOS2, CHRNA10, LRRC45, GCM1, MIR6761, CASQ1, CHSY1, DEPDC1, PRPF4,
SLC9B2, PTGIS, RTKN, CLYBL, SOX1, STK16, CFP, FSTL4, FBXL18, COMMD4, MIR1306, BPY2, PI4KB, ERO1A, CHRM5, POLR1A, PPP1R15B, RFXANK, CABP2, PCYT1A, PPP1R17, CABP5, PHB2, MPPED2, EGF,
CEP20, UBE2C, MAPT, EIF4EBP3, HJURP, OR4Q3, TIPE2, BTNL8, ATPAF1, MIR4802, UQCRH, COX10, ZNF106, SNX2, AKAP8L, FBLN2, TAX1BP3, NXF1, PLOD3, AURKA, KRTAP21-3, THOC1, ANKRD9, USP1, TMEM79,
ZNF814, GYS1, KRT24, THBS4, MIR6125, PRY, C5AR1, SIGLEC8, MIR6817, ALKBH6, SERINC5, CAV3, RPA2, VPS33A, PLS1, CA2, SDHC, FOXO4, PKDCC, ZFP92, RBM5, MYSM1, LRRC74A, PGBD4, IVNS1ABP,
MEX3A, MIR4252, SLC22A2, GLYATL2, FMN1, CTNNBL1, CRIP2, AKAP4, SLC9A3, PPIC, KRT75, MIR6076, HERC4, AAMDC, LYRM9, OR8S1, ABCA2, DECR2, SERPINA10, PRRC2A, CPE, CNTROB, SLC35G5, ENO3, CLDN4,
REXO1, CEACAM21, PDK3, CELF6, ZMAT4, FAM91A1, NPAP1, PATE1, UNC5B, UNC13D, BRIX1, MIR618, PYCR2, GCAT, RELA, CYP2B6, SBSPON, HRH2, MYL11, COPS4, PPP3R2, REDIC1, TMEM14C, UNC13A, DNAJC5B,
CSNK1E, SLC28A2, MRPS7, MAPK10, ZFP36, TRIM16, MIR7107, TMBIM1, PRAMEF17, RUFY3, MIR8085, SOCS7, SMYD3, CPAP, TGM2, PRKCZ, MIR1244-2, WDR77, RBM24, NR3C1, JOSD2, GLIS2, SPPL3, SLC25A5, MBTD1,
STAT2, DPY19L4, RHPN1, OR13C5, JPH3, DAZAP1, PCDHA3, SLC22A11, MMAA, MIRLET7A3, TUBD1, UBXN4, IVD, PIGM, SERGEF, YJEFN3, PLEKHA6, ETNK2, LINC02908, WAPL, ATP6V1B2, USP17L10, AP5B1, PLEKHB1, POLR2A,
PRPF31, MIR548H3, TG, MRPS22, ARMC9, MRM3, CARD11, SYMPK, MIR96, FOXP4, RSPO1, P2RX5, CCDC85B, RTN1, H2AC11, AFG2A, EIF4G1, SLC66A1, REV3L, FADS1, GPR174, TMEM184B, PLIN4, P2RY13, MIR6796,
ANTXR2, CFAP36, WDR7, MIR1182, SMYD1, DGKE, FAM174C, OLIG2, GLIPR1L2, SNX22, NCOA2, SMCR9, PIGO, CXXC5, BEST1, ASZ1, RETREG1, LYRM2, TWSG1, SHOC2, STX8, ASTE1, RPAP2, TOGARAM1, GTF2IRD1,
HEG1, RDH10, PDILT, MIR6786, GMPPB, DMRT2, MIR496, TXLNA, CFAP20, MIR1324, HBA1, CDH6, ATG13, APRG1, WDR90, KRTAP13-1, KRT10, ARLN, CD2, TP53, CHEK2, MIR486-1, IL18R1, NUDCD2, ZFP42,
ANP32A, MRGPRG, SPG21, ISL2, TNP1, ZNF260, HID1, COX5A, ST8SIA4, PSG3, SPSB3, OGA, MTMR9, ZBTB20, POGLUT3, C1orf56, POP5, RAB42, PRR30, WWP1, CLP1, HEPACAM, CMTR2, OR10G2, CCZ1B,
CGNL1, TTC39A, MIR587, MRPL36, BID, EIF3D, ATXN7L2, PLK2, LGMN, SLC52A3, MIR4316, CFAP184, STK11IP, CNN1, ZNF713, GGH, MIR5197, TMEM202, CUEDC2, NSMCE1, SPMIP6, FAM117A, TIPARP, MIR3185, GLUL,
E2F1, SLC4A5, BPTF, MRPS23, RPL18A, LEF1, AGAP5, COX4I1, MCM10, PVALB, RAB21, NLE1, NPPB, RPS15A, HAND1, OPN1MW, ITGA7, QSOX1, ZNF728, AKIP1, TNFSF8, TMEM243, ZNF217, INSM2, MIR1825,
PPP1R16A, TBC1D24, MYO9B, TANC2, MIR6826, DCAF12L2, PCED1A, VAMP1, CSAG1, AKT1, DCTN2, CTBP1, ALK, FAAP100, KLF1, SH2D7, SLIRP, P2RX3, CIMAP1C, EGFR, METTL23, MIR3123, EZH2, METTL14, LIN28B,
MEGF6, FAM110C, MIR3180-5, ERVW-1, MIR6855, MVD, SECTM1, OVGP1, IRX4, POLR3B, MIR518D, FANCD2, OBP2B, MOB2, DOK3, LDLRAP1, JAKMIP1, FNDC3B, TOP2A, DIAPH1, CEACAM5, OR2T34, EVX2, RPL21, TMEM220,
CEP295NL, WTIP, GCLC, NUTM2F, PARD3, ZNF547, CYP1A2, C1orf174, MIR6126, CBS, NAT1, MIR6789, MIR429, MIR764, SHCBP1, CHRNA4, LYRM1, STYK1, C17orf75, CTNNB1, NSMCE3, HOXD13, NOP58, SPMIP5, CDH4,
CIMAP2, COA4, CA7, MIR6790, MIR483, RPL19, RPL35A, ZNF318, INSL6, MYL9, CDCP2, SRGAP2B, LARGE1, CTSV, ABCB11, RINL, TMEM165, LDHAL6A, MIR2117, MIR556, CRYBB1, ARL10, ELF5, ZNF773, CFAP251,
HNMT, NHERF4, FNBP4, SLC35G3, RAP1GAP, APLF, GOT1L1, AP2S1, 10896, GABPB1, SPAG17, CXCL13, CIAO2B, TIGIT, MIR4650-2, RFTN2, ZNF526, CRISPLD2, TOPORS, PARP11, KLK12, PMF1-BGLAP, NIP7, ARF6, SH2B2,
AHNAK2, FBXL3, CDRT15P3, NOS2, MXD1, ORMDL3, ARRDC2, COL19A1, KIAA0930, NDUFA2, B4GALT4, ULBP3, ZSCAN5A, RPRML, HTN1, ZNF404, PHRF1, KLK14, LACRT, GRWD1, ZNF563, UBA3, MIR4530, SGCE, ACOT8,
TRIM46, DIABLO, MAGI2, ZNF608, ACY3, RBM10, TTBK2, TCL1A, PRX, UGGT1, WDR54, ACAP1, POU2F3, TRIR, KDM5A, ADGRF5, ULBP2, YTHDC1, MIR8053, SACK1H, KLK13, MIR3672, CCDC102A, HES5, MIR130A,
SRPX, SERPINF1, FBP2, MIR3180-4, UTP25, DDX18, OR8I2, MIR6511A1, HMSD, GYG2, YAE1, NCKIPSD, BAIAP2, MIR6802, ZNF669, ITGA5, SECISBP2, WIPI2, RAC2, RPS4X, EEF1B2, USP17L2, WFDC1, KCNV2, SPINDOC,
KIF23, SHD, SPDYC, BCAM, MED26, DCAF17, HOOK1, TNFSF13, KLHL5, PURB, P2RY10, PEX5, HINFP, FAM180B, NPAS4, MMP13, SYCP2L, HSD11B1, SLC37A3, ZNF7, RNASE8, MAP3K9, GAGE1, DENND2B, S100A6,
RCHY1, DEDD, MIR3908, MAB21L4, COX17, ZSCAN31, ZNF280D, CRLF3, KCNJ11, CNIH4, SLC1A7, KCNA7, MTIF2, PCDHGB7, EMG1, MAGEA12, HNRNPU, SNTB1, LMNB2, TAF9B, FUCA1, PPARGC1A, ATP7B, MYOD1, ASGR2,
SMC2, IFT52, CPA2, PWP1, UQCC1, NLGN2, WLS, GPR15, TNFSF18, ITK, OPTC, TMEM185B, NAA80, MIR548AM, CT45A1, ACADM, TCEAL4, ZC3H11C, EFR3A, TMCC2, GPER1, MIR6810, COX7C, SLC6A9, HNRNPC,
ZNF365, ITPRIPL2, TNFAIP1, VSIG8, CXCL5, GDPD2, GPRIN3, IRF2BP2, SCAP, TPBGL, NEUROG2, PCGF2, H4C16, RSRC2, TIPE1, XYLT1, THNSL2, CYB561D1, SKI, SLC41A1, MIR1253, MIR2115, MVB12A, MIR372, GHRL,
MIR4254, HJV, MRTFB, MED4, NPL, FAM89A, AMFR, GXYLT1, LINC01588, KCNE5, ARID5A, 100616217, SERPINA6, RAB18, CBX4, ZNF599, MIR6756, EMID1, TEX2, RP9, ABCG2, GATM, CCDC107, MIR4489, IL31,
PTGDR, C22orf46P, OR11G2, PGAM2, GBA2, PHKG1, TPRKB, IK, FBL, ACAT2, OR4S2, CRYGN, KCTD10, PTRH1, IFT27, 100616145, IFNA1, B4GALT5, GNA13, TLN1, MIR513A2, HNRNPM, MRPL54, PCYOX1L, TCN2,
LINC03122, LINC02870, MEP1A, RCN2, MCL1, AWAT1, PRPF19, HOXA9, ZNF343, OLA1, MYG1, MIR517A, GNPAT, H1-4, SRI, CDC7, OR5B21, PPP1R36, MIR323A, MIR4709, ADAMTS15, GNL3L, PLXNB2, PPIAL4A, ZNF721,
MIR873, ARL14, NFIA, MPHOSPH6, MIR4697, ARHGEF11, MAGEB5, ARL13B, FAM20C, EHBP1L1, CDKN2AIP, LRCOL1, P2RY11, KRTAP2-4, ATP5F1C, LCE3C, NHS, SACK1E, MIR6776, KRT37, C4orf46, PABPC1L2B, MRFAP1, DCPH1, OR4F17,
EXOC5, UFSP1, H1-1, SCT, TPK1, PRH2, RPL37A, B3GALNT1, PPIAL4G, LGSN, MIR1227, FBN3, MIR4758, ZNF490, BHLHE40, ASIP, MIR4669, HORMAD2, CELA2A, UBE2J1, STXBP4, ZNF263, TMEM186, P4HA3, PNMA8B,
NKX2-1, LINC02911, CIT, DHODH, RILPL2, HPN, USP6, ADPRM, SAMD10, MARK2, LRRC55, APEH, DHRS4, ASB4, COL20A1, SYNDIG1L, PCM1, SAC3D1, SNRK, CPD, CORO6, MIR6069, LPXN, PDXK, BSND,
ARPIN-AP3S2, CABIN1, LRP11, CDK2, IL17RC, XPR1, RPS8, UHMK1, ZMYND12, ALDH1B1, HLA-DMA, MIR4487, MLLT1, MIR4434, RBMX, SYNGAP1, POLR2J3, RITA1, AGBL1, MIR4645, TCF25, URB1, NT5C2, MAGEB16, ZNF239,
CCNB2, PNCK, ERCC8, RNF40, MAGT1, DNAJC22, LEPROT, FAM177A1, RBP2, CDK5RAP3, NT5C, PTPN4, ANKRD49, C2orf68, PFN1, NHLRC3, PPDPFL, ARV1, TRPM1, RNASET2, GMPPA, WDR24, DHRS11, EHD1, EPN2,
RBM11, PTK2B, MPZL1, MIR152, TRIM28, DLL3, RNF175, PCDHGA5, PTCD1, PREPL, WNT11, IRF2BPL, RPS3, PHIP, CELF1, DRD5, NOMO2, PPP1R35, PRDM14, TRIM67-AS1, CLSTN3, VPS72, COX20, HOXC13, SNORD138,
PRR34, NUP42, RPRD1B, RBP1, TIMMDC1, UBXN6, ATXN1L, MIR4512, FAM131B, KIF21B, KRTAP4-11, NR2F2, ETFA, ADAM20, UGT3A2, DNAH14, PPM1F, MRC2, LYPLA2, SLFNL1, ECH1, NCAPD2, ATPAF2, ATG5, RPL5,
GALE, SLC17A7, CCDC77, SRSF1, TMCO1, SACS, TUBA4A, YIPF3, POTEE, TMEM37, PCDH11Y, POU5F1B, PDK2, USP38, SNHG28, RPS21, MIR454, KRTAP10-6, CDC45, PFKFB2, NRL, CCDC142, MUS81, HOXA2, IFRD1,
PRKAR1B, SLC25A22, NXNL1, HSPB8, MS4A4A, CA1, DNAJC21, EPS8L1, LAP3, PPP4R1, ZNF684, MIR3156-3, TMEM97, RIOX2, LRP5L, MAP2K6, TTC24, GMNN, DENND11, MEGF8, GJD2, SIGLEC1, ZNF479, UTP23, MIR6738,
TMEM41B, LMNTD2, PIWIL1, MYO1E, AGBL5, SYNGR4, FAT4, EEIG2, MIR4436B2, DYNLT3, HNF4A, TTLL2, PDPN, NRAP, DPYSL5, MALSU1, CCDC78, EMP1, MIR4520-1, FIG4, MIR187, GGPS1, FAHD2A, WNT5B, LY9,
MELTF, LTBP1, HS3ST6, MIR208A, BTN1A1, PLEKHD1, BCAP31, SNRPA, BFAR, PPIE, TNFRSF10C, HSPA1A, PDSS2, NUP54, NFKBID, CBFB, CNTN1, LGALS9B, TRADD, S1PR5, KATNIP, HMGB3, MEX3B, LSM2, CSNK1G1,
POLR3K, GRB2, CD53, C10orf55, COPB1, COPZ1, HOXB6, ERVFRD-1, MIR1285-2, KDM7A, RFWD3, RFK, CTAGE9, CEMP1, DEFB4B, SPACA9, MIR4306, CSF1, RND2, PSPN, CACNB4, HSPA5, PLEKHB2, CCDC180, KMT5C,
INHBC, MIR6507, OCA2, SEC16B, ADH5, MIR21, OR13J1, UTP3, UBA52, TNIP2, AKR1B15, CHRNB4, TMEM125, MED15, CRKL, MS4A6E, NLRP6, FAM186B, GOLT1A, ITGAE, NQO1, ANKRD10, SMCO4, EIF3M, RRP1,
DLGAP3, RPS7, LUZP1, CHI3L1, DMAC1, CISD3, CYP20A1, GPR156, TRIM7, GDF5, SOWAHA, SLC9A8, FAM222B, MS4A15, MIR3928, IGSF6, SRGAP2, MIR6839, AHR, UBE2Q1, CRABP2, DDX23, MIR7157, BNIPL, C12orf75,
MED28, FEV, TOMM22, RSBN1L, RPL28, NPAS1, CDH17, STK17B, RAB11FIP5, CCDC54, ADAD1, SNX3, HBM, MIR23A, PIP4K2C, CNTFR, MTHFD2L, HEBP1, GOLGA6C, RXRA, TMEM179B, POLDIP2, ICAM4, ABCC11, NNT,
EAF1, TGFBR3L, MIR3193, AK4, SNX10, GGT7, ACTRT3, MIR4675, KRABD1, PROSER2, CDK4, ATG4B, NRBP2, MIR5684, AADACL4, ATAD5, MIR5697, MS4A10, ARHGEF1, FSD2, PCDHB6, DENND2A, CST11, B4GAT1, CXCL2,
ITLN2, IER5L, EPHB1, ZDHHC6, MIR558, ASB18, TIGD3, MIR3689E, CEACAM20, TBXA2R, RASGRP1, MIS18A, TBCC, ADAM10, CSH1, CAMK1, FLACC1, ZP2, TMEM256, TMEM175, NSD1, DIRAS3, ME3, TAS2R9, TNFSF14,
PRKACG, FGL1, MIR6753, PTPN14, IL20RA, RFPL4A, IRS4, VPS13B, PRPSAP2, ZNF592, EFL1, UBE2L6, TMEM59, LRRC27, CXorf66, SLC37A2, CD207, DHX32, IL4, BUB1, MIR184, H2AB3, SYCE1, FFAR1, MIR4522,
XRCC5, DLAT, KLK4, HOXB7, HAPLN2, TTLL5, MIR4466, FBXO6, MTMR14, FEM1C, HTRA3, VSX1, SMCR8, FAM20A, LINC02875, P2RY6, CHST15, KRTAP10-2, CYBC1, DNAJC12, MS4A7, TM9SF3, ACSS3, CLTCL1, MIR1233-1,
RNF152, HCFC2, MAP2K3, GATD3, ACE, FXYD4, PIAS3, PRKRIP1, EFS, ACAN, MIR7114, AMPD1, PLAC8, PHYKPL, CNOT12, HIPK4, PSMB10, ACSL3, MIR203A, CALM1, AUTS2, LRRFIP1, GRXCR2, RPS6KC1, ACTG2,
MIR7975, GBP2, HELB, SPTSSB, ILDR1, MIR195, NDUFAF2, KNDC1, PLEKHG2, CNEP1R1, NDN, TMEM94, PARPBP, SFT2D3, RAD51B, ANKRD20A1, HGF, SP110, C12orf60, PTGES3L, MIR548I1, KRTAP3-2, MRPS24, FAM153B, UFD1,
IFNA7, PBX3, COL11A1, TSLIG2, ZSCAN18, MIR543, PRTN3, LAS1L, PLIN1, DIP2C, NRGN, TSPYL4, ZFYVE27, SNRPE, MAP3K8, MIR1539, VWC2L, SLC7A1, MIR7156, MLX, HLA-A, OR10H2, SKA1, RPL23, CT45A2,
CYP4F2, TECRL, BLVRB, PARD6A, ANGPT4, MIR4430, RPL18, MAT1A, TMEM213, UBE2E2, PAX6, CD96, OR3A2, BMP4, GTF3C3, TONSL, BEST4, CAPN2, SLC5A5, RND1, MIR378B, TMEM178B, MIR3134, PAQR9, ACP7,
IL36R, MIR6841, PPP1R9B, TLE1, DHRS7B, C21orf58, C1QTNF9, KANK3, KLHL34, REEP5, HSPA8, MRPL24, FEM1B, CATSPER4, MIR143, PLCB3, PSMB11, CEMIP, VPS13A, ELL, FAM171A2, MIR3145, SCNN1G, ETV5, CCDC183,
CCM2L, KLHL38, MORN5, SULT1A3, RAB40B, WNT3, METAP1, MBOAT7, VN1R2, MIR3613, MIR3975, RILPL1, MTREX, RPS27A, GOLGA6L22, SRSF5, DTX3L, MCM8, TMEM247, THAP3, RPS2, KCNH6, MIR657, GON4L, MIR4294,
ENDOG, HERPUD1, MT1X, GPC6, PLSCR5, HKDC1, DCAF5, CCNB1, OR2D2, NAP1L3, JAG1, KCNK6, CLEC18C, ATP5PD, PIGG, VCX3B, NDUFB8, IL22RA2, DHX35, SCML1, PROX2, DENND1C, OSR2, NME2, NAPG,
MIR575, BHLHE22, ITLN1, TSPEAR, MIR4435-1, DUOX2, B2M, RELT, AKT2, CASP9, RARA, PPIL2, KLHL9, SLC25A41, LGALS2, RPL15, KCNJ13, RHPN2, KANK4, C14orf93, NPB, SEC61A1, RPL24, ESX1, FHIP2B,
PSMC2, ERLIN1, RIMBP2, CAGE1, ECE1, PAIP2B, MIR129-2, ADAMTS2, ERGIC2, PKN1, USP17L15, SPDYE6, MIR548AA2, CLEC4A, F13A1, PON1, TP53TG3, RBM14-RBM4, LIN7C, TMPRSS9, SERTAD1, TM4SF1, NHERF2, TAB3, TM4SF4,
IFNGR2, TMEM183A, UNC5A, SLC48A1, ZUP1, KRT80, SMG5, EMILIN1, GPBAR1, HOXB13, TSPAN11, SCYL1, H2BC18, MRPL20, FITM2, MIR635, UNC5CL, SUSD1, MIR4469, EIF3L, GAGE12B, SEMG1, MIR3674, NPY4R, FBXO16,
PYCR1, BST2, MIR6760, PXMP4, JADE3, TFF1, ZFP36L1, CDKL2, MIR4738, ACTR10, LIMS4, TP53TG3D, NSUN5, PRG3, MIR1184-1, GALNT18, IPO13, HP, PIGY, PRR19, GLE1, BMPR2, BDKRB2, PTF1A, OR8H2,
EPOR, B4GALT3, TNMD, MCTS1, POGZ, PTPN1, GRIP1, CD1A, KPNB1, MIR1273H, ARL3, SFXN2, RPLP2, NUPR2, MMS22L, MAU2, SPATA25, IFITM5, KL, SGF29, PTHLH, SOAT1, KCNIP3, RIPOR1, BCAN,
RPL6, GALR2, ESS2, TIPIN, RPS6KB1, GLYCTK, MIR4513, GOLGA6L1, SPRR2A, DGCR6, KCTD19, RBM8A, GPRIN2, 100500815, POLR3GL, RPS10-NUDT3, LCNL1, SIGIRR, RASL10B, CKM, ZBTB49, CWC22, INIP, AAMP, SP3,
NFKB2, KCNC3, H3C3, SHISA5, GPR12, PPIB, SIX5, EPPIN-WFDC6, FRAT1, KLK8, CES2, PLAA, RASGRP2, ADAMTS20, STIP1, GP2, ZNF574, DACH2, PLVAP, ID1, H2AC21, CPM, RPL7, SNRPG, SLC12A9,
POLR2K, TMEM234, CRH, IGFBP2, COLGALT2, NTMT1, RUMY1, ABCA3, MIR1268B, CHMP4C, GGT1, PUS10, SLC22A20P, FICD, CCNJL, MIR4473, C3orf22, SUMO1, MIR1207, ABTB1, DBNL, TRIOBP, EIF3F, CLCNKA, ACADS,
NUCKS1, KCTD8, EPHB3, DENND5B, PRR3, RNF146, STING1, NCF2, MIR1910, HELQ, NPAT, RPL10, PCDHA2, TCEANC2, MIR4477A, MIR1-1, ETV7, DBF4, NTN3, NUMA1, RNF121, NUP93, CATSPERQ, KRTAP6-3, MIR6124,
APOBEC3B, DDX52, TEX36, FAM25G, TAS2R30, NPRL2, DARS1, ODC1, ACER3, LRRC31, KRT71, MATCAP1, CHORDC1, FLJ45513, MIR4467, HENMT1, CFB, GZF1, NRG4, SPATA17, ZFP28, SMN2, RHEBL1, GLTP, VPS26A,
RTKN2, RPGRIP1, SMIM5, LGALSL, POU5F2, PACS1, NMT1, CDC73, SH3PXD2B, FKBP9, DEFB130A, CYBRD1, SDAD1, UCK2, BORA, HPRT1, WFDC6, SPATA31A5, DIO2, CLMN, CLECL1, STAC3, MPV17L2, MIR3675, XRN1,
OR4F5, MIR3670-1, KLK1, ATG4A, H4C9, MIR548AJ1, SIGLEC10, MIR4326, MIR6088, ITPKC, FBXO10, MIR5585, TRIM62, RCE1, ZFAND5, FIGN, MIR516B1, RAPGEF1, UBE2Q2P16, MIR548AB, MAS1L, TMEM52, TIGAR, POLE4, OAZ2,
NBPF11, CYP2A13, COX14, TMUB2, PHF7, ANGEL1, LRIT1, SPATA6L, SLC3A2, LY6E, UNC13B, MKNK2, INPP5D, CA5A, RXFP4, FSTL1, OGDH, SMCO1, MYOZ1, IL17RE, TTF1, KIRREL1, MIR6770-3, FAAH, TMEM208,
GOLGA8B, TMPRSS3, MRPS35, SPRED1, TSC1, GRK5, CYP1B1, PCDHGB5, GIPC1, TRAF3IP2, H3-3A, ARAP3, DPP3, VPS28, SNPH, SYN3, MIR2909, PLCG1, GPR33, PRG4, PRAMEF18, HHATL, OR8H3, MIR1267, MIR3118-1,
KLHL29, EGR4, TUBB4B, MAGEA8, H4C14, DOCK6, HLTF, IFNA21, EGLN2, MBOAT1, TFPT, SNIP1, USP47, PEPD, TANK, NFKBIB, ATP5MG, CCDC87, RBM12, MADD, TUBA1B, RBM47, MIR6827, OR2G3, CCL2,
MIR4644, PCYOX1, DPP6, ACKR3, TNPO2, CYLD, FAM120A2P, SPANXB1, AK8, AVP, SEC31A, B9D2, PPIL1, MIR6811, HAUS5, TCF24, COX6B1, KLHL22, CNOT11, OR51S1, DDHD2, TYRP1, MIR6511A4, PTPN20, MIR6853,
IL1A, P2RY2, MIR622, GSTO2, RFTN1, NOX5, NUPR1, MAK16, MIR5707, FBXL12, CCDC144A, MIR5010, CA5B, AGAP6, POLR3A, ARHGAP20, SLC35F6, SLC11A1, TOR3A, PCDHAC1, UQCRFS1, URGCP-MRPS24, ZCCHC3, AP3B1, GBX2,
SRSF3, PIAS2, STK32C, RAB35, CDK1, DOCK1, MIR5692C1, PTMS, THRA, ICOS, RFNG, DHH, RPS26, RPF2, MIR6511B1, KCNA2, GNPTG, CXCL17, CSE1L, B3GAT3, MIR924, C8orf82, MAN1C1, NDUFAF5, NOTO,
IRX2, TYSND1, CDCA8, GOLGA1, ARL4A, FRMD5, BMS1, PLPPR5, TRA2A, TOP3B, VWA1, GRAMD1A, GLYR1, ST3GAL6, PRRG2, CHMP6, OR51L1, HHIPL1, MGARP, AK6, STOML2, PALS1, MIR625, ROMO1, MIR6823,
FNDC7, TRAM2, PIGK, CD8B, ZNF671, CALHM4, ZNF205, CFLAR, RNF125, ADGRE5, FMC1-LUC7L2, LRRC3C, CR1, MIR340, TLR5, CRYBG1, HOXB4, HAUS1, CH25H, DNAJB11, MBD2, RHBDD3, PLEKHA4, BHLHA9, CAMK2B,
SF3A3, ZNF521, RNF138, TCP1, RHOA, MIR6780A, MIR345, PLGLB1, ZNF80, BGN, CYP17A1, CHD2, CAPNS1, CDRT15, NRAS, ENDOU, LRR1, NDUFAF1, PLD1, MIR877, ANKRD1, MIR4719, TMEM216, TSPAN18, UNK,
SSC5D, ZNF853, MIR25, GTSE1, PLD2, DFFA, KLK15, COX5B, EGFLAM, RIOK1, TRAPPC9, TBC1D7, CHCHD10, IGFBP6, KCNK3, AGAP4, EXOC3, NRF1, DENND6A, PKD1L1-AS1, ZEB1, MRPL33, SDHAF1, NFE2L1, IFNL3,
S100A12, MISO1, OR10J3, SRCIN1, MARCHF3, RGMA, TCP10L3, SLC16A8, ARG2, RSL24D1, BICRA, MIR8086, GJA4, LRRC8A, OSGEP, SCGB1C1, SLC25A19, COPS6, LMOD3, INSL3, IFNA8, ACTA2, GALNT17, SETD7, MIR1915,
SLC29A2, PURA, OXSM, MIR619, PFKFB3, STOML3, NFATC3, GOLGA8O, SPDYE2, SLCO1A2, SH2D6, POLR2E, PES1, ABCF1, RBBP4, MAN2C1, MIR548N, PALMD, FOXH1, HSD17B2, IQGAP3, CYBB, PPIAL4D, NXPE3, RPS9,
CDR2L, YARS2, FECH, MIR663B, CPSF7, KCNJ9, MPC2, FAM216B, ZNG1A, PEX13, ATXN7L3B, ZSCAN30, MIR5692A1, TEX46, MCM7, CNPPD1, UTP4, NFKBIA, MIR3139, ZNF571, ALG11, TSC22D3, PCNA, SNRPD3, RPS17,
PPIAL4F, SPINK9, AGRN, HLA-DRA, SLC51A, MIR7705, HRH3, DMRT3, THY1, MIR4454, ZSCAN16, TARS3, MZB1, ATAD2, SARAF, ATP6V0C, POM121C, DYDC2, NFYC, H2BC26, ZNF616, STPG3, STUB1, WASHC2A, SNRNP70,
POLR3C, MIR449C, GOSR1, TSPY1, PPHLN1, DGKI, MAX, POTEJ, DYNLRB1, PNPT1, USP39, MARCKSL1, MANEAL, hsa-mir-3669, SPC24, GAL3ST3, CTAGE15, SLC35H1, TEDDM1, MIR4428, RARG, PDE8B, MIR935, BYSL, SPINT2,
SEBOX, AGAP9, ZGPAT, GTF2IRD2, ZCCHC14, STX1B, INSL4, SAMD4B, SERPINA5, U2AF2, CLEC18A, ZNF747, MIR1976, 100616233, MIR650, TAFAZZIN, LSP1, ST20-MTHFS, H3C13, MTRNR2L8, DNAI2, MIR5591, ZNF117, SYCN, SMURF2,
CD151, MATN4, OR1K1, PPP2CA, SFT2D2, MDN1, ACKR5, DPYSL4, 100302273, MIR3648-1, LEP, ZNF507, DHRSX_X, TLR10, DNMBP, PEX7, SLC18B1, FOXO1, ATF7, PTPN22, LTBR, SLC47A1, SPDYE2B, RNPC3, ETV2,
MTRNR2L3, CLC, MIR517B, GOLGA6L4, SCRN2, MIR1304, LATS2, MIR519C, MIR1197, TLCD1, POLR2J2, SCD, MIR324, FCGR3A, OR51V1, MIDN, 102464835, CGB2, WDR43, EHMT2, DISP1, TMEM248, TMEM81, CCNL2, REG4,
MIR378G, RPP38-DT, PKD1, PRPF38A, HMGN2, MIR4472-2, FXYD6-FXYD2, RAB6C, AKAP19, H2AB2, NOTUM, HBQ1, TSLP, CNFN, EOMES, PSMD14, TRMT112, AURKB, NBPF15, RPL11, GAST, NUB1, RAB5C, COPG1, SNTA1,
SNRPD1, TGIF2, ARL8A, MIR4683, CEACAM1, MIR6734, OR4F16, FLOT2, ZNF552, TEX264, OLFML2B, CCDC74A, RPS18, FIGLA, EYA3, MIR3188, FBXO17, OR2B11, MIR6807, IL12A, MIR24-2, TNFRSF14, PRR21, SMIM29, MIR320A,
STARD4, SAMD5, ATP1B3, CFAP46, RIT1, KCTD6, LAT, SNRNP25, GPHRA, RBMY1F, TIMM21, ENTPD6, ASPM, TRIM49D1, NOP16, FAXC, NPIPB5, MIR6859-2, MRPL44, MIR1302-5, PHAX, RPS5, PRDX1, CDC20, RGS10,
SPDYE3, CHST14, PEX10, CA11, MIR3147, PRR13, TDRP, MIR3929, CORO7, 102465752, DNAJC7, MIR1255B1, PRPF3, CCDC185, PTPRCAP, ZNF232, RFC1, NME6, POLR2D, MIR6835, MAD2L1, SHF, ATP1B4, CSTL1, OSBPL6,
NR2F6, MIR7851, PTEN, RASA4B, RIPPLY3, RPL32, MIR663A, NDC80, MIR3181, LRRTM3, TAOK1, MIR1268A, MIR5689, WASHC1, KRT14, PSMA6, RBM42, MIR6859-1, DUX4L8, TAFA5, MIR8078, BPY2C, HOXB1, TBC1D3F, 100616427,
MIR3135B, SPOP, SPDYE5, RPL36, 100422970, 693151, 100302165, H3C14, MIR1299, AMOTL2, WASHC2C, FRYL, PRAMEF6, NF2, CAB39, IFNA13, PDCD10
